Methotrexate-0.3 mg/kg in Corn Oil-Rat-Liver-5d
Rattus norvegicus, Enrichr library DrugMatrix

Set type: genes differentially expressed in rat or human cells and tissues after a compound
Resource: https://ntp.niehs.nih.gov/drugmatrix/

Up-regulated or higher (300):
Acsl4, Acy1, Adi1, Adtrp, Agt, Ak2, Ak4, Akr1a1, Akr1c14, Akr1d1, Alb, Apoa1, ARD1, Arf4, Armc10, Arrdc2, As3mt, Asic3, Atp5f1a, Atp5mc3, Atp5mf, Atp5pb, Atp5po, Atp6ap2, Atp6v1h,
Bola3, Bpnt1, Bri3, Btf3, Bud31, Bzw1, C18h18orf32, C1qbp, Cdc50a, Cdo1, Chchd3, Chmp5, Chordc1, Cisd1, Cited4, Cltc, Cmc1, Cmpk1, Commd5, Commd8, Cops9, Creld2, Cstb, Cycs, Cyp2c22,
Cyp2c6, Dars1, Dcxr, Ddx1, Derl1, Dgat2, Dnaja2, Dnajc15, Dph3, Dusp11, Dynll1, Eef1b2, Eef1e1, Eif2s1, Eif2s2, Eif3h, Eif4a1, Eif4e, Eif4e2, Eif5, Emc3, Esd, Etf1, Fabp2, Fam162a,
Fam98a, Fbxo9, Fcf1, Fem1b, Fkbp11, Gabarap, Gadd45gip1, Gars1, Gc, Gdi2, Gemin6, Glyatl2, Gne, Gnpnat1, Grpel1, Gspt1, Gstm1, Gsta3, Havcr1, Hexa, Hmgn1, Hsbp1, Hsd17b6, HSD3B, Hspa8, Hspb8,
Hspe1, Iars1, Immt, Inmt, Ipo7, Itih3, Itih4, Itpa, Jagn1, Kcna2, Kdelr2, Lamp1, Lamtor2, Lmcd1, Lsm5, Luc7l2, Manf, Mat2b, Mbl1, Mgmt, Mgst1, Micos10, Mphosph8, Mrfap1, Mrpl11,
Mrpl17, Mrpl18, Mrpl32, Mrpl41, Mrpl42, Mrpl53, Mrps12, Mrps25, Mrps30, Mrps7, Mtch2, Myd88, Naxd, Ncbp1, Ndufa3, Ndufa5, Ndufb11, Ndufb5, Ndufb7, Ndufb8, Ndufs2, Ndufv2, Nedd8, Nek6, Net1,
Nifk, Nme2, Nop58, Npm1, Nqo1, Nr0b2, Nsa2, Nsun2, Nudt4, Ola1, Orm1, Osbpl9, Pabir1, Pacc1, Park7, Pcbp1, Pemt, Perp, Pfdn1, Pfdn5, Pfkfb1, Pgam1, Pgap6, Phb2, Pitpnb,
Plau, Plpbp, Plpp2, Pold4, Polr2g, Ppa1, Prdx1, Prelid1, Prkar2a, Prps1, Psat1, Psma2, Psma6, Psmb7, Psph, Ptcd3, Puf60, Pum3, Rab5if, Rab6a, Rack1, Ran, Ranbp1, Rbis, Rbm17,
Rbm25l1, Rbm8a, Reep6, RGD1561181, RGD1563521, Rheb, Rnasek, Rnf7, Rpl10a, Rpl18, Rpl21, Rpl23, Rpl32, Rpl39, Rpl6, Rps10, Rps11, Rps17, Rps19, Rps20, Rps3a, Rps5, Rps6, Rps8, Rpsa,
Rraga, Rsl1d1, S100a16, Sds, Sec11a, Sec11c, Sec23b, Selenof, Selenoh, Selenop, Selenow, Serpina3n, Serpind1, Slc25a3, Slc37a4, Slc3a2, Slc40a1, Slc5a1, Smim26, Snrpel1, Snw1, Spcs3, Spp2, Srek1ip1, Srm,
Ssna1, Stard10, Stat3, Sub1, Sult1a1, Sult1b1, SULT1C1, Sult2a1, Tarbp2, Tbca, Tcp1, Tgoln2, Timm10, Timm17a, Timm23, Timm8a1, Tm4sf4, Tm9sf2, Tmed7, Tmed9, Tmem11, Tmem126a, Tmem147, Tnfrsf9, Tomm22,
Tpsb2, Tram1, Trappc13, Trir, Tsku, Tubb4b, Txn1, Uba2, Ube2f, Ube2v2, Uqcrc2, Uqcrh, Urah, Vdac2, Vdac3, Vps25, Vps29, Vps51, Washc3, Wdr12, Wsb2, Xylb, Yars1, Zfand6

Down-regulated or lower (300):
Abcb11, Abcb6, Abcc2, Abcc6, Abi1, Acaa1b, Acaa2, Acadl, Acadm, Acadvl, Acly, Acox1, Acsl1, Acsl3, Acss2, Adh1c, Adipor2, Adora3, Alad, Alas2, Alcam, Aldh3a2, Amacr, Anapc11, Ang,
Anpep, Anxa1, Apoa2, Apoa5, Apoe, Arap1, Arhgef19, Asgr1, Asgr2, Tat, Atp1b1, Atp5mc1, Atp5mc2, Azgp1, Baat, Bckdhb, Bkgd, Btg2, C1qa, C1qb, C1qc, C2, C3, C4bpa, C5l1,
C9, Ca3, Ca5a, Ccl6, Cd14, Cd302, Cd36, Cd74, Cdh1, Cebpa, Cela1, Ces1c, CES5, Chst10, Clp1, Clpx, Col18a1, Comt, Copz1, Cox5a, Cp, Cpa1, Cpb2, Cpn1, Crat,
Creg1, Crem, Crot, Csad, Csrp1, Cth, Ctsc, Ctsf, Cxcl12, Cxxc5, Cyb5a, Cyp1a2, Cyp2a2, Cyp2c11, Cyp2e1, Cyp3a18, Cyp3a23-3a1, Cyp4f6, Cyp51, Cyp7a1, Dapk1, Ddc, Decr1, Dhrs1, Dhrs3,
Dhtkd1, Dnajc3, Dnase1l3, Dpys, Ebp, Ece1, Echdc1, Eci3, Eef2, Egfr, Ehhadh, Ei24, Ephx1, Ephx2, Erp29, Ethe1, F10, Fabp1, Fabp7, Fads1, Fads2, Fahd2a, Fasn, Fbp1, Fcna,
Fdft1, Fmo1, G6pc1, Gadd45a, Gamt, Gbe1, Gck, Gckr, Gclm, Gda, Gjb1, Gk, Glod5, Gls2, Gnmt, Grhpr, Gsta2, Gstt3, Gucy1b2, H1f0, Hacl1, Hadhb, Helz2, Hmga2, Hmgcs1,
Hoga1, Hp, Hrg, Hspa5, Ibsp, Idi1, Igfbp3, Inhbe, Insig2, Isca2, Kank1, Khk, Pnp, Lamp2, Lamtor1, Ldha, Ldhal1, Lhpp, Lipc, Lman1, LOC100125365, LOC120101643, LOC302085, LOC366772, Lrp1,
Lrpprc, Lypla1, Maob, Map2k5, Masp2, Mat1a, Me1, Mgat3, Mgat4b, Mlycd, Mpc1, Mpnd, Msmo1, Mtarc1, Mtarc2, Mvd, Myh9, Napa, Ndufs7, Nlgn2, Notch2, Nptxr, Nr1h4, Nrep, Nsdhl,
Nt5e, Oas1k, Osgin1, Pah, Papss2, Pbld1, Pck1, Pdia3, Pecr, Pgrmc1, Pgrmc2, Pigr, Pklr, Plg, Plpp3, Pmvk, Pnrc1, Pon1, Popdc2, Prg2, Prodh2, Prph, Psmb3, Psmb9, Psme1,
Psme2, Pts, Pttg1ip, Pxmp4, Pyroxd2, Rarres2, Rbp1, Rdh11, Retsat, RGD1309362, RGD1564906, RGD1565157, RGD1565889, Rida, Rnase4, Rpl10, Rpl12, RT1-Da, S100a9, Samm50, Sc5d, Scarb1, Sccpdh, Sdhb, Selenbp1,
Serp1, Serpina10, Serpina3c, Serpina3m, Serping1, Sert1, Sigmar1, Slc10a1, Slc19a2, Slc22a18, Slc22a7, Slc25a20, Slc25a25, Slc27a2, Slc66a2, Slc7a9, Slpi, Smad5, Smpd1, Sod1, Sparc, Srd5a1, Srsf5, Stac3, Stat2,
Stmp1, Tacr1, Tars1, Timm13, Tmbim6, Tmcc2, Tmem176a, Tmem205, Tmem53, Tmem97, Tpt1, Tsc22d1, Tst, Tyrobp, Ube2l6, UGT1A6, Upb1, Uso1, Usp18, Vkorc1, Vtn, Wbp1l, Wbp2, Zfp36l1, Znrf1
